Set: CPC014 SKB 24H-BRD-K69852452-10.0
Species: Homo sapiens
Database: Enrichr library LINCS L1000 Chem Pert
Set type: genes differentially expressed after treatment with a drug or compound
Resource: https://clue.io/

Up-regulated or higher (148):
CHD3, KCNQ1, PTK2B, FN1, GYG2, NPRL2, ERLIN1, EDDM3B, ASMTL-AS1, CEP97, ALG8, APOC4, BRCA2, DIPK2B, ERGIC3, MLLT11, GRN, CST6, SLC2A6, ARHGEF9, HGF, SKIC2, FAIM, BCL10, ADAM11,
LOXL1, SPP1, RHOV, RPA1, BMP2K, GRIN1, REEP4, ALX3, TWF2, EIF1B, AGL, B3GALT1, PLK1, SYNGR3, CD84, ARHGAP28, BAX, SDHB, SGF29, LDHC, EOLA2, SESN1, CYB5A, ZNF589, CRK,
HNRNPDL, SLC5A6, ALDOB, CDC40, RNH1, ANXA5, NKAPD1, DSP, APC2, FBXO11, AMACR, TSPAN6, CBFA2T2, FSCN1, NPEPL1, FASTKD1, PSMB8, BOK, BNC2, ARID5B, EMC7, GRM1, DSG2, COL10A1, APBB2,
BHLHE40, EDA2R, ELK4, CUL9, SLC35F6, CDK4, BEX4, LMX1B, GAS2, H4C4, DNAL4, NUBPL, AKR1C1, CENPM, SMNDC1, NUBP2, ASGR2, EHD1, FLJ42627, PKLR, SH3BP5, ESR1, CACNB2, CD81, NAXD,
AMZ2, CNPY2, B3GNT1, EPHA3, CLN3, ALOX12, EIF4EBP1, CDHR1, MROH9, ATF7IP2, ADGRB2, PMM2, BSPRY, CRISP3, BCKDK, EEF1E1, EMX2, DMAC2L, FAM149B1, GABRB3, KLHL21, TRAPPC3, HPRT1, CROCC, CCND1,
KCNJ1, AICDA, HDC, SNCA, ADAMTS9, NOTCH1, RPP38, GUCY1B1, GHR, KCNJ12, E2F2, DDX23, TMEM97, RPL39L, RREB1, NUSAP1, ALDH3A2, CDK2, LYRM1, CA12, UBQLN2, PMAIP1, C5

Down-regulated or lower (105):
ABI2, ACSF2, ADAM17, AGER, ALDH3B1, ALDH7A1, APOE, ARHGEF16, ARMH3, ARSD, ATN1, ATP6V0A1, ATP6V0E1, ATXN2L, ATXN3, BAIAP3, BCL6, CCDC40, CCL18, CCND2, CCR1, CDC14B, CDK10, CEP57, COPS7B,
COPS8, CYP51A1, DCP1A, DDR2, DOCK6, DRD1, DST, DTNA, DUSP7, ECEL1, ECPAS, EHD3, EI24, ETAA1, ETF1, FAM234B, H2BC5, HAVCR1, HMBS, HNRNPD, HUS1, IDH3A, IFNA2, IFNGR1, IFT22,
IMPDH1, ISL1, ITGB4, KAT8, KIF5B, KIFBP, LAMB4, LEPR, LILRA5, MAP2K2, MAPKBP1, MEAK7, MEIS3P1, MIS18A, MTF2, MTMR7, NBR1, NCR3, NEU2, NFIB, NOX1, NPAS2, NPHP4, NPHS1, NPRL3,
NRG1, NRSN2, NRTN, NRXN3, NUDT18, NUDT9, NUP133, P2RY2, PATJ, PRPF40A, RAMP2, RASA1, RC3H2, RELB, SYNRG, TAF6, TAPBPL, TAX1BP1, TBC1D16, TCF12, TEP1, TGFBR2, TGM2, TM4SF1, TMEM94,
TMT1A, VAMP1, WASF3, ZNF821, ZXDC
